Set: CPC003 VCAP 24H-puromycin dihydrochloride-10.0
Species: Homo sapiens
Database: Enrichr library LINCS L1000 Chem Pert
Set type: genes differentially expressed after treatment with a drug or compound
Resource: https://clue.io/

Up-regulated or higher (116):
- AASS (aminoadipate-semialdehyde synthase)
- ADCY2 (adenylate cyclase 2)
- ADD3 (adducin 3)
- ADH5 (alcohol dehydrogenase 5 (class III), chi polypeptide)
- AKAP8L (A-kinase anchoring protein 8 like)
- AKR1C2 (aldo-keto reductase family 1 member C2)
- ALDH3A2 (aldehyde dehydrogenase 3 family member A2)
- ANGPT1 (angiopoietin 1)
- APOE (apolipoprotein E)
- ARHGAP28 (Rho GTPase activating protein 28)
- ASCC1 (activating signal cointegrator 1 complex subunit 1)
- ATP13A1 (ATPase 13A1)
- ATXN10 (ataxin 10)
- BEX4 (brain expressed X-linked 4)
- BIRC3 (baculoviral IAP repeat containing 3)
- BMP7 (bone morphogenetic protein 7)
- BSPRY (B-box and SPRY domain containing)
- BTD (biotinidase)
- C11orf71 (chromosome 11 open reading frame 71)
- C5 (complement C5)
- CA12 (carbonic anhydrase 12)
- CALM3 (calmodulin 3)
- CBLL1 (Cbl proto-oncogene like 1)
- CCDC25 (coiled-coil domain containing 25)
- CCHCR1 (coiled-coil alpha-helical rod protein 1)
- CCL25 (C-C motif chemokine ligand 25)
- CCR3 (C-C motif chemokine receptor 3)
- CD55 (CD55 molecule (Cromer blood group))
- CDC14A (cell division cycle 14A)
- CEP72 (centrosomal protein 72)
- CLCN7 (Cl-/H+ antiporter 7)
- CLEC16A (C-type lectin domain containing 16A)
- CLOCK (clock circadian regulator)
- CLPX (caseinolytic mitochondrial matrix peptidase chaperone subunit X)
- CNKSR1 (connector enhancer of kinase suppressor of Ras 1)
- COL1A1 (collagen type I alpha 1 chain)
- COQ8A (coenzyme Q8A)
- CSF3R (colony stimulating factor 3 receptor)
- DAG1 (dystroglycan 1)
- DBH (dopamine beta-hydroxylase)
- DCAF10 (DDB1 and CUL4 associated factor 10)
- DENND5B (DENN domain containing 5B)
- DERA (deoxyribose-phosphate aldolase)
- DICER1 (dicer 1, ribonuclease III)
- DIXDC1 (DIX domain containing 1)
- DNAI2 (dynein axonemal intermediate chain 2)
- DNAJC6 (DnaJ heat shock protein family (Hsp40) member C6)
- DNMT3L (DNA methyltransferase 3 like)
- DSG2 (desmoglein 2)
- DTNA (dystrobrevin alpha)
- EDEM3 (ER degradation enhancing alpha-mannosidase like protein 3)
- EHD1 (EH domain containing 1)
- EPOR (erythropoietin receptor)
- ERG (ETS transcription factor ERG)
- EZH1 (enhancer of zeste 1 polycomb repressive complex 2 subunit)
- FGA (fibrinogen alpha chain)
- FOSL1 (FOS like 1, AP-1 transcription factor subunit)
- FSTL3 (follistatin like 3)
- GALNT3 (polypeptide N-acetylgalactosaminyltransferase 3)
- GJB3 (gap junction protein beta 3)
- GRID2 (glutamate ionotropic receptor delta type subunit 2)
- GTF2F1 (general transcription factor IIF subunit 1)
- HADHA (hydroxyacyl-CoA dehydrogenase trifunctional multienzyme complex subunit alpha)
- HCG4B (HLA complex group 4B)
- HDGFL3 (HDGF like 3)
- HINT1 (histidine triad nucleotide binding protein 1)
- HNF4G (hepatocyte nuclear factor 4 gamma)
- HNRNPA3 (heterogeneous nuclear ribonucleoprotein A3)
- HOXB8 (homeobox B8)
- HSD17B11 (hydroxysteroid 17-beta dehydrogenase 11)
- HSP90B1 (heat shock protein 90 beta family member 1)
- HSPH1 (heat shock protein family H (Hsp110) member 1)
- IGSF9B (immunoglobulin superfamily member 9B)
- IL18BP (interleukin 18 binding protein)
- IMPDH1 (inosine monophosphate dehydrogenase 1)
- JUN (Jun proto-oncogene, AP-1 transcription factor subunit)
- KCNH6 (potassium voltage-gated channel subfamily H member 6)
- KCNK1 (potassium two pore domain channel subfamily K member 1)
- KDM4A (lysine demethylase 4A)
- KLHL21 (kelch like family member 21)
- LOXL1 (lysyl oxidase like 1)
- MAGEB2 (MAGE family member B2)
- MAMLD1 (mastermind like domain containing 1)
- MELK (maternal embryonic leucine zipper kinase)
- MPC2 (mitochondrial pyruvate carrier 2)
- NAXD (NAD(P)HX dehydratase)
- NFIL3 (nuclear factor, interleukin 3 regulated)
- NPEPL1 (aminopeptidase like 1)
- NPHP4 (nephrocystin 4)
- NREP (neuronal regeneration related protein)
- NTRK2 (neurotrophic receptor tyrosine kinase 2)
- PCDH7 (protocadherin 7)
- PHGDH (phosphoglycerate dehydrogenase)
- PKLR (pyruvate kinase L/R)
- PKP3 (plakophilin 3)
- PLXDC1 (plexin domain containing 1)
- PPP4C (protein phosphatase 4 catalytic subunit)
- PRKAG2 (protein kinase AMP-activated non-catalytic subunit gamma 2)
- PRKCQ (protein kinase C theta)
- PTGDR (prostaglandin D2 receptor)
- PTK2B (protein tyrosine kinase 2 beta)
- REG1CP (regenerating family member 1 gamma, pseudogene)
- RITA1 (RBPJ interacting and tubulin associated 1)
- RPA1 (replication protein A1)
- SLC19A4P (solute carrier family 19 member 4, pseudogene)
- SMG7-AS1 (SMG7 antisense RNA 1)
- SOX11 (SRY-box transcription factor 11)
- SPACA9 (sperm acrosome associated 9)
- ST18 (ST18 C2H2C-type zinc finger transcription factor)
- STIMATE (STIM activating enhancer)
- TAF4 (TATA-box binding protein associated factor 4)
- TAX1BP1 (Tax1 binding protein 1)
- TRAF5 (TNF receptor associated factor 5)
- VWA7 (von Willebrand factor A domain containing 7)
- WASHC3 (WASH complex subunit 3)
- ZNF586 (zinc finger protein 586)

Down-regulated or lower (178):
RASA1, KDELR2, PLCB3, CAPNS1, ANXA2P3, CDKL5, NIBAN1, GNB1L, DRAP1, CRB1, CEP85, ALPG, EGFR, ANK2, EED, C2CD2, ZMYM2, SEC61A2, PROS1, CDC42, GABPA, LSR, MICALL1, EIF3G, GABRG2,
GATA3, SNTB2, CASP10, PRKG1, CRYBB1, MAP1LC3B, ARL4A, NNT, SNHG20, WASF3, ELF5, ENC1, AKR1C1, GOLPH3, COPB2, STAT5B, DEGS1, COPZ1, GPR161, HNRNPL, PPP2R5D, FERMT2, EIF2B3, TIMM17B, ASB1,
ABCE1, MYBL2, NRG1, PLS1, PGRMC1, CDC16, IHH, SLC37A4, DIMT1, CEP104, CMPK1, KCNJ14, SLITRK2, HR44, KIFBP, CALY, BLVRA, MED13L, PAFAH1B1, ATP6V1D, CACNB1, GCAT, CCDC144A, KIF22, ELAVL2,
NT5DC2, EFNA4, IFNGR1, CLTB, SEC63, FBN1, ACSL5, GABRR2, DDX17, IGFBP6, NET1, CD164, CTTN, STC1, IKBKB, GNA11, ME2, CHIC2, BCL2L10, CPNE6, GORASP2, ANAPC5, CCT5, DBP, ADAM5,
ATP2C1, AGK, CAPN6, TGFBR2, CCPG1, GNS, CDKN1C, GH1, NOLC1, KARS1, ART3, HMBS, KLHL23, USP22, CTNNA1, HMGCS1, STXBP1, AMH, GYS1, GRK3, CDC25A, ANKRD2, HNRNPH2, MAPKAPK2, DUSP3,
NRCAM, ATP6V0A1, CD320, IPO9, GFI1B, DTNA, GPR88, DAXX, CAPRIN1, ADAM17, KLHL22, PAICS, CLINT1, ZC2HC1C, MYL9, LAMC3, BAHCC1, MTCL1, CTAG2, MACF1, SHLD2, ARFGEF1, FAM149B1, ARHGDIB, NPC1,
SMNDC1, ACOT7, NUP210, AHCYL2, ALDH4A1, ITCH, ULK2, CD24, PSMB10, OXCT1, IL6ST, TARBP1, KCNJ13, DHX29, ALPL, TRAPPC6A, KYAT3, NCK2, ILK, DOK4, PRKACA, AMD1, AKTIP, COL5A1, PLEKHH3,
CAPN2, CLIC3, GMPR2
